Organism: Homo sapiens
Source: Harmonizome dataset Carcinogenome Chemical Perturbation Carcinogenicity Signatures
Set type: small molecule perturbation
Association: gene-small molecule perturbation associations by differential expression of gene following small molecule perturbation
Measurement: gene expression by L1000 assay

Increased expression (10):
- ADGRE5 (adhesion G protein-coupled receptor E5)
- DYRK3 (dual specificity tyrosine phosphorylation regulated kinase 3)
- ZNF589 (zinc finger protein 589)
- SLC75A1 (solute carrier family 75 member 1)
- TNFRSF14 (TNF receptor superfamily member 14)
- KYAT1 (kynurenine aminotransferase 1)
- TMEM38B (transmembrane protein 38B)
- NUDT2 (nudix hydrolase 2)
- HSPA4L (heat shock protein family A (Hsp70) member 4 like)
- S100A3 (S100 calcium binding protein A3)

Decreased expression (43):
- MT2A (metallothionein 2A)
- COG7 (component of oligomeric golgi complex 7)
- GNAS (GNAS complex locus)
- VIM (vimentin)
- ALDH7A1 (aldehyde dehydrogenase 7 family member A1)
- TUBA1C (tubulin alpha 1c)
- TUBA1B (tubulin alpha 1b)
- MAB21L4 (mab-21 like 4)
- SLC35A1 (solute carrier family 35 member A1)
- RPN2 (ribophorin II)
- TUBA1A (tubulin alpha 1a)
- LOC122539214 (Zinc finger protein LOC122539214)
- RPL38 (ribosomal protein L38)
- CHAD (chondroadherin)
- MAP3K1 (mitogen-activated protein kinase kinase kinase 1)
- CALM2 (calmodulin 2)
- SCNN1B (sodium channel epithelial 1 subunit beta)
- ATP5F1E (ATP synthase F1 subunit epsilon)
- MSLN (mesothelin)
- SLC25A3 (solute carrier family 25 member 3)
- IDH1 (isocitrate dehydrogenase (NADP(+)) 1)
- ARHGAP44 (Rho GTPase activating protein 44)
- ZNF354A (zinc finger protein 354A)
- ZIM3 (zinc finger imprinted 3)
- ZNF205 (zinc finger protein 205)
- MATN3 (matrilin 3)
- PABPC1 (poly(A) binding protein cytoplasmic 1)
- LRCH3 (leucine rich repeats and calponin homology domain containing 3)
- RASAL2 (RAS protein activator like 2)
- CHGB (chromogranin B)
- ASS1 (argininosuccinate synthase 1)
- PACSIN3 (protein kinase C and casein kinase substrate in neurons 3)
- NELFCD (negative elongation factor complex member C/D)
- ZNF223 (zinc finger protein 223)
- SIX6 (SIX homeobox 6)
- KIF3B (kinesin family member 3B)
- POLR3E (RNA polymerase III subunit E)
- RNF130 (ring finger protein 130)
- GGA2 (golgi associated, gamma adaptin ear containing, ARF binding protein 2)
- LOC128966570 (alpha-amylase 1B)
- SEZ6L2 (seizure related 6 homolog like 2)
- MEOX2 (mesenchyme homeobox 2)
- SIM1 (SIM bHLH transcription factor 1)

Set: CRCGN015_MCF10A_48H:C10
cimetidine 99.96 um perturbation at 48 h in MCF10A (Carcinogenome)
